# ORM2

Organism: Homo sapiens
Source: Harmonizome dataset LINCS L1000 CMAP CRISPR Knockout Consensus Signatures
Set type: gene perturbation
Association: gene-gene associations by differential expression of gene A following perturbation of gene B
Measurement: gene expression by L1000 assay

orosomucoid 2. This gene encodes a key acute phase plasma protein. Because of its increase due to acute inflammation, this protein is classified as an acute-phase reactant. The specific function of this protein has not yet been determined; however, it may be involved in aspects of immunosuppression. [provided by RefSeq, Jul 2008] (NCBI Entrez Gene Database, 5005)

Increased expression (249):
RPS4Y1, TPSAB1, GRIA2, AKR1C3, TSPAN7, ELN, TGFBR3, PDGFC, IFI44L, CPE, SNAP25, SPINK1, FABP4, TIMP3, COL6A1, HPGD, ZBTB16, FBLN1, FGFR3, MGP, CHKB, IGFBP5, CHGB, TCF4, CADM1,
RNF128, TLCD3A, COL6A2, A2M, ST18, COL15A1, PCP4, CPA3, SPARCL1, DHRS2, TM4SF1, HOXA10, GNA11, HHEX, LMO3, AKR1C1, TMT1A, CPB1, MFAP4, TENT5A, MRTFB, AKR1C2, COMP, CTSK, TIAM1,
PRKCZ, MX1, CLU, SLC26A2, ADIRF, ANKRD10, ALOX5, PLA2G2A, ATP9A, C3, CD320, C1R, KCNK3, PTK2, CFD, SFRP1, MT1M, NPTX1, FEZ1, MMP2, CDKN2A, SELENOP, COQ8A, GSTM3, MYH11,
TAX1BP3, KDM5D, OAS3, OLFM4, OAS1, ACKR1, PEG10, CAMKK2, NBL1, IFIT1, BGN, SLC39A14, PDE10A, ABCC3, SIRT3, MAGED1, APOB, OAS2, TMEM106B, ASNS, CLEC3B, PPL, LAMA5, ISG15, MFAP5,
PTP4A3, C1S, KRT17, PDLIM1, ANGPTL2, RPA3, TSPAN13, EIF1AY, ANXA4, SCG5, TNS3, DNAJC12, TENT4A, PTGDS, RNASE1, HSD17B2, PPARG, S100A4, PCNA, APOD, ID1, AKR7A2, LUM, HEPH, KRT19,
MT1F, LDOC1, SCGN, FBXO21, F13A1, TBX3, CST3, SLC30A1, VTCN1, ELF4, SCGB1D2, RFC5, SEPTIN10, TYMS, AHR, MYO1D, STK39, TSPO, FABP1, PPIC, NTRK2, NPY, SLC24A3, DPT, ABHD3,
CXCL14, NCKAP1, NXN, CDC7, UGDH, DYNLL1, ZMIZ1, COL14A1, ADCY1, PAX6, GEM, AQP1, PTGIS, FGFR2, TBC1D9B, PLTP, VCAM1, AKAP7, KRT18, SNX5, AMIGO2, HIC2, APOLD1, SCARA3, MTCL1,
MPRIP, TNFRSF21, RHOBTB2, KRT8, CFB, DKFZP586I1420, NOVA1, PLAGL2, CILP, PFDN4, PPP1R3C, MMP7, PLXNB2, RERE, SLC38A1, SCRG1, PLAGL1, ZNF91, SLC7A8, CREB3L2, DCP2, SYT1, REEP1, NMNAT2, HMGN3,
RASA4, ADARB1, NIT1, KAZN, VWF, RHOBTB3, PLPP1, ADGRF5, ZBTB20, C2CD5, AFP, PRDX2, TBC1D16, CYFIP2, LMOD1, CXCL13, ELP1, CRTAC1, MEST, EPS8, RAB33A, CHGA, LOC283683, PRELP, MANSC1,
KANK1, MXRA5, CENPU, RBPMS, PBX1, MT1G, COL6A3, FRY, PKD1, ZNF423, TMEM165, SETBP1, PLCXD1, SMARCC2, DNAJA3, GPX2, PLXNB1, GNG10, FXYD3, CCL19, SLC25A13, KRT20, CDCA4, STK32B

Decreased expression (250):
CXCL8, CHP1, THBS1, XIC, EIF5A, PRR7, RB1, OXA1L, SERPINB4, CDH3, SERPINB2, LYN, FCN1, ANXA6, RCBTB2, SSR3, RGS4, KLF6, TNFAIP3, EIF2S3, DDX11, BBOX1, COG7, CXCL2, GABRP,
SLC39A8, FABP7, PMAIP1, YBX3, SLC5A6, CD59, AHNAK, HOMER3, ALCAM, TUBB2A, F12, EDN3, HEY1, SERPINB3, ALDH1A3, LGALS1, OXTR, ADM, IER5, ASCL1, GOLT1B, MICB, CLDN8, F3, CAST,
PLPP2, CRABP1, ROBO1, HSPA6, RCAN1, BCL2A1, PODXL, LCP1, DKK1, NVL, MME, PAK1, DNAJC7, PLIN3, PPBP, HSPB1, TPBG, FHOD3, NEBL, TMEM176A, CXCL5, POPDC3, CRK, CMAHP, SGK1,
CEMIP, MMP12, TMED9, ABHD4, CXCL12, AZIN1, PHLDA1, S100A7, PTHLH, KLK6, RFC2, PLK1, KDSR, AQP9, IGF2BP2, EEF1D, DPYD, CDH2, PIPOX, CX3CR1, DPYS, PLAUR, FGF1, CTSS, MPO,
LRP4, EMP3, PRMT1, MCM2, FMO2, CD1D, KLF2, AGPS, PPP1R15A, MED6, USP14, FSCN1, ADGRE1, TMC5, CD81, CD8A, AKAP12, IER3, TCN1, KLK10, HSPA5, LGALS13, PACSIN3, NPIPB3, STOM,
SALL1, CST1, RUNX1, PUF60, EIF4B, RGCC, OLR1, GREM1, NCF2, ZC3H13, FOXJ3, HAUS4, CXCL3, PITX1, TREM1, RPS14P3, RMND1, NIP7, GPR137B, AP1S2, PADI2, DHDDS, RAD23B, MYL12A, RGS10,
TOR1A, CD14, ANXA2P2, PDZK1IP1, IKZF1, UGT2B4, CCL5, SAP18, IKZF5, OPHN1, GNA13, GLIPR1, EREG, RPS9, FUT3, ANXA2, LGMN, NKG7, TARP, ITGA4, CD1E, MVP, MCL1, CDK14, SLC15A2,
RSL1D1, PKP2, DDR2, EHF, TTC9, IVNS1ABP, ST3GAL6, SUPV3L1, PFKFB3, FOSL2, WFDC2, CREB3L1, FXR1, COMMD9, SLC4A4, NES, NOD2, GADD45A, LAT2, TIMM22, PLK2, CLNS1A, NUDT15, FMO1, CDV3,
PHLDA2, RALA, GPR37, PBX3, MTARC2, CHST15, MPPED2, TMEM176B, FOSL1, ERBIN, PITPNC1, TGFA, C3orf52, VTI1B, EIF3E, MSMB, GTF2F1, HMOX1, ALDH8A1, PLEKHS1, TRIP6, CD1B, SERPINB9, PSMC3, VCAN,
GTF2F2, ARID4A, TLR4, CD36, FYB1, RIOK3, RRAGD, PSAP, CFAP20, RBM39, TERT, CNR1, NEAT1, TANK, COTL1, HMGCS1, WIPF2, PHF11, SLC7A11, PLG, RPL14, RIN2, PALLD, PRPS1, C5AR1

Link: https://ncbi.nlm.nih.gov/gene/5005
